# LJP005 BT20 24H-buparlisib-0.12

Organism: Homo sapiens
Source: Enrichr library LINCS L1000 Chem Pert
Set type: genes differentially expressed after treatment with a drug or compound
Resource: https://clue.io/

Up-regulated or higher (44):
- AHNAK (AHNAK nucleoprotein)
- ALCAM (activated leukocyte cell adhesion molecule)
- AMACR (alpha-methylacyl-CoA racemase)
- ARHGEF40 (Rho guanine nucleotide exchange factor 40)
- CD52 (CD52 molecule)
- CDC42EP3 (CDC42 effector protein 3)
- CFB (complement factor B)
- COMP (cartilage oligomeric matrix protein)
- CXCL14 (C-X-C motif chemokine ligand 14)
- DACH1 (dachshund family transcription factor 1)
- DPYSL3 (dihydropyrimidinase like 3)
- EMP1 (epithelial membrane protein 1)
- FABP1 (fatty acid binding protein 1)
- FHL1 (four and a half LIM domains 1)
- GGH (gamma-glutamyl hydrolase)
- GOLGA8A (golgin A8 family member A)
- GRB7 (growth factor receptor bound protein 7)
- H2AC6 (H2A clustered histone 6)
- IFITM1 (interferon induced transmembrane protein 1)
- IPO13 (importin 13)
- LDHB (lactate dehydrogenase B)
- LEFTY1 (left-right determination factor 1)
- MAP7 (microtubule associated protein 7)
- MT1F (metallothionein 1F)
- MT1H (metallothionein 1H)
- MYB (MYB proto-oncogene, transcription factor)
- MYH11 (myosin heavy chain 11)
- NOX1 (NADPH oxidase 1)
- PCK1 (phosphoenolpyruvate carboxykinase 1)
- PDGFD (platelet derived growth factor D)
- PIK3IP1 (phosphoinositide-3-kinase interacting protein 1)
- PLA2G2A (phospholipase A2 group IIA)
- PLAT (plasminogen activator, tissue type)
- PTPRD (protein tyrosine phosphatase receptor type D)
- PTPRO (protein tyrosine phosphatase receptor type O)
- RECQL (RecQ like helicase)
- SCNN1A (sodium channel epithelial 1 subunit alpha)
- SEMA5A (semaphorin 5A)
- SLC5A3 (solute carrier family 5 member 3)
- SPOCK1 (SPARC (osteonectin), cwcv and kazal like domains proteoglycan 1)
- TCF7 (transcription factor 7)
- TRAF5 (TNF receptor associated factor 5)
- UGT2B17 (UDP glucuronosyltransferase family 2 member B17)
- ZFP36L2 (ZFP36 like 2 zinc finger CCCH-type)

Down-regulated or lower (24):
CAV2, MNDA, GABRP, GNAI1, CXCL13, YES1, DKK1, APOBEC3A, KRT13, ODC1, CCDC86, NQO1, HOMER1, CA12, CLDN18, EPCAM, TFF2, TYMS, APPBP2, TBL1X, SET, PROS1, PLK2, AKAP12
